RMC-6236_AN3 CA
Homo sapiens, Harmonizome dataset Tahoe Therapeutics Tahoe 100M Perturbation Atlas

RMC-6236 perturbation in AN3 CA cell line (Tahoe Therapeutics)

Set type: drug perturbation
Association: gene-drug perturbation associations by differential expression of gene following drug perturbation
Measurement: gene expression by RNA-seq

Increased expression (100):
EEF2, VIM, HSP90AA1, TMSB4X, FTH1, HSP90AB1, RACK1, ZFP36L1, NPM1, HSPA8, MYOF, SRRM2, TRIO, RPS2, SAMD4A, HNRNPA1, CRIM1, VEGFA, FN1, SOX4, EEF1A1, PCDH7, EIF4G2, SFTPA2, DDIT4,
PDE4B, EXT1, DNAJA1, IGFBP3, ASPH, NALF1, SF3B1, RND3, RPL3, NACA, PDK4, TLN1, TIAM2, CD55, RNASE1, SET, FRMD6, NFATC2, RPL7, BBS9, PPP1R15A, RAI1, ID3, PARD3B, SPTAN1,
AHNAK, HSPD1, ARRDC3, KLF6, PDE10A, ATF4, PLCB1, FLNA, RPL27, EFNA5, SERPINE1, IER2, SMARCA5, MALSU1, PCBP2, TIMP3, MAGI2, IGF2, B2M, PDLIM5, RPL12, ADM, KCNE4, KANSL1L, CTNNA1,
ELL2, DOCK4, EPRS1, JUN, IGF2BP3, RPS18, EIF1, EIF5, EIF4G1, CCSAP, ATP2B4, BRD2, INTS6, NCAPG, PSD3, ADAMTS6, RPS7, H4C15, RPS4X, EIF4B, BNIP3L, LAMC1, DNAJB6, IGF1R, GYS1

Decreased expression (100):
PEG10, PRKG1, GAPDH, ZEB1, ZNF292, IMMP2L, TPK1, NFIB, MED13L, QKI, MEOX2, B3GALT1, PDE4D, KMT2C, GBE1, MGP, NFIA, TEAD1, RHEB, KAZN, JMJD1C, SCD, NBEA, FNDC3B, SBF2,
PDGFC, AP3B1, ZFAND3, MMP16, SEPTIN11, ZFHX3, KDM5B, GOLGA4, SRPK2, NCOR2, AFF4, PTMA, TET1, FUT8, CADM2, MKLN1, ERBIN, PARD3, ENAH, SMYD3, TRPM7, ARID2, PUM2, MARCHF6, RANBP17,
PCM1, DLG1, PIAS2, PRRC2B, ANKRD17, FGFR1, TM9SF3, TBL1XR1, APBB2, ACACA, SPPL3, MTUS1, MEST, EPB41L2, UBR5, BMPR1A, FER, ANKRD11, SENP6, MYCBP2, UBE2G1, PHIP, CCSER2, REV3L, BIRC6,
IGF2R, MNAT1, ZMYM2, OGA, LARP1, CNNM2, AKAP9, DIPK2A, SH3RF1, PGK1, G2E3, PTK2, MICU1, CDKAL1, KPNB1, RBPJ, HIF1A, ARHGAP12, DENND4C, FNIP1, POU2F1, GTF2IRD1, GNG2, BTAF1, SLC6A8
